Organism: Homo sapiens
Source: Harmonizome dataset GEO Signatures of Differentially Expressed Genes for Transcription Factor Perturbations (part 1 of 2)
Set type: transcription factor perturbation
Association: gene-transcription factor associations by differential expression of gene following perturbation of transcription factor
Measurement: gene expression by microarray

Increased expression (2670):
SGF29, KIF1C, DPCD, GNS, MACO1, ZFP82, ADGRG1, BEX1, PFKP, PSIP1, KIF9, HYCC2, NDEL1, CKMT1A, HNMT, GTF3C6, MKRN1, RGS16, MEPCE, SMAGP, ASMTL, B3GLCT, TMEM120A, SIN3A, PLCB4,
RAB31, PAN2, IFT22, PMP22, TES, HSD17B6, LANCL2, JRK, RNASET2, DNAJC12, FHL2, PPP2R1B, PLEKHB2, ADI1, JADE1, MCL1, DKK1, TNNT1, MSL1, CAB39L, ARRDC4, MBNL3, TYMS, LACTB, ATP6V0B,
MANEAL, RBBP8, SORL1, FAM111A, PLS1, TMF1, MRPL9, PREX1, KRT18, SCNN1A, PHF19, CCDC8, HDHD2, RNF144B, LOC158960, AQP3, INAFM1, KIF3B, HENMT1, PPP3CA, CENPV, PCDHB6, VAT1, NARS2, PLEK2,
PPP2R5C, TSC22D3, SIDT1, EFCAB14, GDAP1, PAPSS2, IFITM2, ALDH5A1, OBSL1, ASAH1, ESRP1, PCDHA1, FBP1, SGCB, NCKIPSD, FERMT2, GABRB3, UFC1, CREBBP, TM9SF1, AGR2, AGR3, TCAIM, CCDC34, H2BC12,
MPRIP, PCBP2, ACYP2, STMN3, STUB1, OLFM1, TTC19, NBN, QDPR, VKORC1, LZTFL1, RRAGC, IL27RA, BEX5, FAM76A, ASXL1, KCTD15, PMM1, CREB3, RETREG2, RAB4A, TPP2, PCDHB4, IRAK1, PHF20,
ANKMY2, SNX10, CNRIP1, COL9A3, MAFK, CYSTM1, CNOT6L, CYB5R1, ERBB3, CDK8, TMEM38B, AUP1, TAF8, SUMO3, CALHM6, CSRP1, PHLDB2, SPDL1, YES1, PITRM1, SP140L, TIMP1, BCL6, IP6K2, ZNF598,
VARS2, NREP, PCMT1, EVA1B, RAD51C, SYPL1, FZD3, AHSA1, TGFBI, KPTN, C17orf58, MYCBP, FYN, GPM6A, TMEM106B, DPY19L4, TM9SF3, GALNT10, PLEKHA2, RFC3, TKT, NETO2, BEX4, SELENOP, WDFY3-AS2,
NDUFB8, MAGED2, CA12, NARF, CALCB, CATSPERB, CALM1, ODF2, CDCA7L, CMBL, NME4, SLC6A14, FBXO33, WASIR2, CTSH, NEDD4L, QPRT, GCAT, WDR13, NMI, DLX1, RWDD2B, ITPK1-AS1, PEG10, MPZL2,
LARP1B, GALNT2, NPTX1, STX4, ECHDC1, HAUS4, SLC39A8, SLC39A9, HYKK, KHNYN, KEAP1, MAP1LC3B, BBS2, NBPF11, VASH2, BMP7, CTSC, TMEM33, ABHD2, ZBED1, STAG1, LRRC8E, MTMR2, PRR5, LOXL1-AS1,
RAD9A, MGST1, CCN5, ELAVL2, UBE2QL1, TNFRSF21, ZC3HAV1L, HOXB7, FGD5-AS1, MBD3, WDR54, NUCKS1, BACE1, UFD1, HACL2, CSPG5, PTDSS1, SLC2A13, ACOT4, SRD5A3, DNASE1L1, WNT5A, ARHGEF6, EBNA1BP2, NRARP,
CLMN, PBLD, CPVL, PTTG1IP, MAGEF1, ZNF827, PXDN, FANCD2, RRP36, RNF40, CCDC93, OSCP1, RAB34, COMMD9, BZW2, GTF2IRD2, AGA, BBOF1, DYNLT1, THNSL1, YRDC, H3-3B, PTPA, CEP41, CDC73,
FAM216A, SCD, KLHL42, GALNT12, KIAA0930, SERPINH1, GBE1, PDXK, LAPTM4A, DDB2, SELENBP1, EPC1, YPEL5, MAN2A1, DNAJB9, TRMT5, ANTXR1, CUEDC2, SELENOS, INTS14, LOC728903, GTF3C4, GALNT11, POLE2, PIGH,
SLC25A33, PRIMPOL, PON2, CLDN7, GUSB, CEMIP2, PRRT3, ZG16B, PANK1, CALCOCO2, GNG4, SLC6A8, ARL2, SACK1H, PAIP1, EFR3A, TMEM177, FAT3, CSRNP1, TUBB, BRD3OS, SPATC1L, IVD, ALCAM, CPPED1,
BICD2, LACTB2, SPATA2L, DMAC2L, SSU72, KIDINS220, PMS1, LMBR1L, MPV17L2, CLP1, RCN1, SUSD4, PEX16, IFT88, SYT1, MTFR2, ATP2C2, TP53TG1, FH, PAPOLA, ERLIN1, GNB4, PDSS1, MORN2, HOXC6,
DDX59, BACC1, GPR157, PLSCR1, DUT, ANKRD12, PIGB, SORT1, VCAN, UPF3A, MLLT11, AKAP7, ABAT, PEBP1, TMED9, DACT3, WDR72, TMPO, MXD1, ARL4C, SH3GL3, SUMF2, RNF135, TFRC, OXCT1,
CA11, FGFR3, ANKRD17, LOC729887, LUC7L2, SYDE1, SERP1, JAG2, PRTFDC1, EIF2D, NUBP1, ENOSF1, SYK, CASKIN2, GTF2E2, ARL8B, DPP3, OXSR1, JPT1, BCL11B, THYN1, SLC6A15, NTAQ1, SH3BGR, PREPL,
ATXN1L, NOL12, PCGF2, PLP2, SMIM10L2B, OSBPL2, MNT, IFITM3, WIPI1, TAOK1, FGFBP3, PNPLA8, PEA15, JMJD6, S100A6, SLC35A3, CDKN3, GCH1, AHR, SPIRE1, LRPAP1, PAGR1, QSOX1, MFN1, UBTD2,
CNOT9, GID8, TAX1BP1, CYP26A1, WWTR1, CTNNAL1, ATP6V1A, SPATA20, PTPMT1, SCD5, TM2D2, CREBL2, SNCA, FAM169A, CROT, PPM1E, FAXDC2, KCNC1, UBE2R2, FOLH1, PLEKHG4, CIRBP, CCT3, CPNE3, KDELR3,
RBBP4, SRP72, CAPN2, PNN, ADAMTS1, ACOT1, NR5A2, TRAPPC4, G6PC3, TMEM170A, INA, SNUPN, SHISA2, SLC7A6, CUTALP, IGSF3, DRC8, IGFBP5, CHN1, KRT19, VPS35, USPL1, GALNT7, NABP2, NDUFB2,
ITPRIPL2, CYLD, FLII, SIRT5, TIMELESS, ZDHHC4, GAL, PAICS, THOC6, RTL8C, NUDT15, CARD8-AS1, HEXIM1, CCNYL2, TMEM80, MOB3A, PYM1, SLC30A1, PSMG1, ADD3, COTL1, DYRK2, OPTN, SOD2, ORMDL3,
STAT3, GSTP1, TTC32, IVNS1ABP, SLC16A10, LOC253842, NAA10, SNX5, NOL9, TAP1, PPID, SERINC4, ATIC, KRT8, MAPK13, USP37, PIK3R2, RDH10, GALC, GK, MCMBP, ASS1, TTC9, HMGN2, GPR137C,
GOLGA2, ATP6V0E1, CETN2, DERA, SRSF10, CDCA7, SALL2, S100A16, RGS19, TCEA2, RBFA, SIAE, EFEMP1, TMC4, COLGALT1, SPAG7, TSPAN6, SUCLG2, PHF20L1, NAAA, SMIM13, RUBCN, MARK4, EXOC1, STAT6,
JUN, LAMP1, CSTB, TCFL5, H2BC5, COL4A3, PEX7, ZMYM6, CDKN1C, TRIM5, GBA1LP, DCTN5, ZNF33A, ANKLE2, ACBD5, TAF5, FZD7, CGGBP1, ATL3, TFDP1, RRAS2, ZNF398, PIEZO1, DCTPP1, DHRSX,
POLE4, CCNYL1, RET, AVEN, HADHA, PDZD11, CABLES1, AP4S1, AIG1, JUND, PALB2, GOLGA7, AUNIP, PHLPP2, POP5, SEPHS1, FKBP2, NT5DC1, NUP210, CFAP36, KPNA4, WDFY2, LOC727751, METTL17, RPP25,
BRPF3, ZFAND5, RABL2A, RCL1, SPOPL, MIMS2, ZMYND8, ELOB, PCCA, TRIM32, TFF3, GOLGB1, DCUN1D5, IDH3A, SAP30, KLHL12, ESYT1, FUT4, CHD1L, NEK1, PCOLCE2, PRAG1, OGA, MSRB2, HBP1,
DYNC1LI1, SMCO4, MAP2K3, CORO1C, RABEP2, GNB1L, TRIM37, VGLL4, MRTFB, RNMT, TXNRD1, ZWINT, RNF145, PITPNC1, NKIRAS1, CHCHD7, HK1, PNPO, KRTCAP2, TMED5, DHRS4L2, PRKACB, PIP4K2C, GPNMB, OGFOD3,
NR2F2, SETD4, CFAP263, AFF1, TUSC3, FBXW2, MLST8, FIGNL1, LRRC8A, ALDH7A1, RUNX2, CREB3L4, GINS3, ALDOA, FUNDC1, MXRA7, CDR2L, GKAP1, POGLUT3, ZNRF1, MAP3K3, RRP12, ZBTB38, SETD3, OSMR,
NPTXR, FMR1, NACA, HK2, GABBR2, ZSWIM6, TLCD4, CYP4V2, TAF9B, BCAS1, CDKN2A, SHANK2, TRIM58, ELP5, SPG11, EDN1, ZNG1A, PIN4, MUC1, TANGO2, SERPINB6, PRDX6, RAB3IP, FAM89B, ZDHHC9,
GPR155, DDI2, ECI1, PPIA, CASD1, KIAA1586, FRMD3, STAMBPL1, GCNT2, MTUS1, ERO1B, VCL, STX12, STK17B, LTBP1, ENTREP3, PRKCZ, RLIM, GAMT, STAU1, MB, EIF5A2, PROM2, MAP7D2, RBCK1,
TMX4, PRPS2, SCCPDH, RPL15, GHITM, DCTD, FDPS, MSMB, TBC1D16, H2AX, REEP6, FXYD5, RSPH1, ENSA, BABAM2, MIPEP, GPX8, USP15, RBM8A, ZNF618, AKR1C1, SLC12A2, IPO5, LYRM4, TEX2,
FEN1, LHPP, HABP4, PPM1N, GAS2L1, SDF2L1, MED21, ZNF222, SLC16A6, SPTSSA, WFS1, LOC100288911, MAP7, SF3A3, CCDC43, TMCO1, HTRA2, SERPINB1, NFYC, MDM4, GPR27, JTB, NACA4P, SPCS1, RPRD2,
QPCT, KLHL29, MYEF2, HPCAL1, CDV3, RRM2, ERCC1, RAB40B, SLC26A2, EIF1AD, DNAL1, FANCL, MAP2K1, PTP4A1, GPHRA, PROCR, HMGB3P1, CHD9, BPTF, WDR5, CALD1, SLC47A1, PTEN, GSE1, FAM201A,
PTENP1, TMEM150C, ZBTB1, RCC2, ZNF644, OVOS2P, KANSL3, TOP6BL, MID1, DRAM1, CLTB, SLC1A4, NFE2L3, TTC29, ELP6, CIB1, PBDC1, SLC1A3, DBI, PEX13, LYST, C1orf53, DNAJC21, INPP5K, ATG10,
PHEX, CDC42EP5, DPYSL4, LRATD1, UBE2B, GNG12, RHPN2, TPST2, MARS1, TSEN54, AOX1, NDRG2, DNMT1, EIF5, DNPH1, FUT9, FDFT1, RIPOR1, DDIT3, MMUT, XRCC5, UBA6, LGALS8, MGAT4A, CDCA4,
SOD1, SRRM2, AFG3L2, PTPN2, GNPTG, PPP1R8, MED18, SULT1A1, FN3KRP, PACS2, HMCN1, ING3, SLC25A5, LINS1, CPS1, TSPAN12, BPNT2, DDHD1, AUTS2, RND2, DDX10, BNIP3L, SYTL2, GALNT1, SNORD89,
UVRAG, TMEM219, SIRT7, DSG2, ZC3H11A, DNAAF4, SRSF6, PLPPR2, DKFZP547J0410, FAR2, FAM174A, SSBP2, PTRH1, RNLS, RCC1L, GMPR2, ABHD17B, VAMP7, BRMS1L, COPRS, ELL2, EXT2, KLHL7, SCYL2, EFHD2,
CARD8, STOML1, TREML4, METTL25, RBM43, STYX, DNLZ, NIPAL2, AMIGO2, INPP4A, MT-ND6, MANSC1, GALNT14, TRIP6, SEL1L, PINK1, ZMIZ2, RAD51D, LCORL, THUMPD1, TRIM14, ANP32B, USP24, RBM23, ZNF532,
TMEM41B, IDS, RPUSD3, ARHGAP35, MXI1, SPAST, GSK3B, INO80B, FKBP9, CREBZF, SLC19A1, S100A14, ASPH, U2AF1, FAM120C, SHOC2, WARS1, SETD7, ZFP64, CDK19, LPCAT2, SEC22C, MFAP3L, HINT2, BCL2L11,
TMEM135, ANAPC16, TCEAL8, FOSL2, RSU1, NFS1, IFT25, INPP4B, JMY, RAPH1, KYNU, SGTB, GABARAPL3, CPLX1, N4BP2, POLR2A, PLA2G12A, CCND2, BFSP1, NUDT4B, H2AJ, NSMAF, RNF103, COA8, SRSF11,
FADS1, POLB, MICA, PGBD4, ATF1, PAX8, LSM14B, DDX1, AKTIP, SLC2A10, MED13, PTPN14, RASA1, PDGFC, TSLIG3B, BLVRA, NT5C, FBXO4, PDLIM2, HECA, HBA2, C1QTNF3, MCM8, FAM8A1, FTL,
PHACTR4, POLR2I, PRMT2, CALHM2, CRABP2, DKFZP434A062, GRSF1, TP53INP2, RLN2, FGFR2, KCNMB4, SULT1A2, TRPC6, MBLAC2, PCDHB2, SRSF8, WEE1, RBPMS, HSPA5, DUSP4, HTRA1, APLP2, SLC7A11, TUG1, MAPK6,
INHBB, ISCA1, CABLES2, DHODH, LOX, STK24, ST3GAL2, SCAMP1, SLC24A1, NPL, NUP62, RAB5C, KPNB1, MAPK1, PDS5B, UTP14A, DHRS4-AS1, PRADC1, ASH2L, GSTZ1, PRRC2A, RPRD1B, MT2A, GIT2, CASP3,
MRC2, SMIM19, CSRP2, EMP1, TRIM45, MBTPS2, ZBED3, RIMKLB, HCFC1R1, EPAS1, UQCC1, CCHCR1, MYO5C, WDHD1, PHF1, F2RL1, AAMDC, ANKRD7, UQCRB, PXK, LCMT1, SLC25A15, TRIOBP, DPH3, LOC399491,
KISS1R, CORO1A, TARBP2, INO80C, EBPL, SFN, FRMD8, THBS1, CXADR, ECH1, TLK1, TMEM250, CALM3, CDIPT, HYCC1, MTERF2, NCOR1, EHHADH, NMB, PRPF18, MT1HL1, DPYSL2, RHOF, EIF4E3, UBA5,
CLPB, TMEM127, CHMP3, MYLK, SYS1-DBNDD2, RMDN2, RFC4, KYAT3, PDGFRL, ADCK1, ANKHD1, GPM6B, YPEL2, NT5C3A, RBBP9, C9orf40, DENND10, HSPA1A, ATF5, CASP9, TCF25, CARS1, SPECC1, MAN2B2, FEZ1,
GPN3, CCDC150, SLITRK5, NEFM, GINM1, FBXO5, HOTAIR, IMMT, CDK6, ACSL1, ZNF652, GALNS, RFLNB, ARL2BP, SYTL5, CTTN, PHYKPL, SIRT4, SLC16A4, TENT5C, PIR, ARMCX1, FZD6, AGO2, CHML,
RSPRY1, HNRNPH3, PPARA, ATL1, BCL11A, IDH3B, STK17A, PPP4R2, ARSD, TMEM191A, MT1F, ELP3, MSL3, PRDX2, NANOS1, ACTG1, ZNF445, MELTF, IFT43, PRUNE2, GALE, UBE2I, CHFR, TAF4B, OAZ1,
CTPS1, NDUFA1, LRP10, INPP5F, ZPR1, DTYMK, ITIH5, LRP8, NCAM2, PABPN1, PIGU, FMC1, BLTP3A, IFIT5, GYG1, TMEM116, GCDH, TOMM70, RIOK2, HMGXB4, MARS2, GLT8D2, B3GNT2, MRPL35, FZD2,
CS, MTF1, CCDC22, MYL6B, AMOTL2, DCAF12, TRAPPC2L, DENND6A, LSM10, KMO, RPS6KA2, CNOT6, CZIB, LRPPRC, PGM2, SLC25A26, MSANTD3, PILRB, TPRG1L, TRA2B, FUCA1, AZIN1, ZNF423, SETMAR, TUBB6,
PISD, RIOX2, CAND2, PDCD2L, FAM168B, LOC729680, MAN2B1, BTBD7, BICRAL, NAA40, RAB2A, ABHD14A, MCM4, ING1, NHLRC2, PHF14, DCAF4, NSMF, MTG1, PPP6R2, TP53INP1, SCAI, WDR1, MPC1, GLB1L2,
LINC00052, CRISPLD1, DDX39B, KCNK15, KMT5A, SURF4, CDC16, ECI2, RBMS1, USP31, MLPH, SPRED1, B9D1, OSBPL9, LINC02381, ENDOD1, PKIB, CBR3, USP6NL, RMDN1, AIDA, HIGD2A, GSTO2, INTS7, HOXC4,
TMEM237, WDR47, MRPL3, CHD3, ELF3, PITPNA, DHFR, KLC1, PCYT2, HLA-C, SCIN, LOC100506100, LMF1, AFG3L1P, PANK3, HIPK2, ASF1A, RHOBTB3, LPP, NCS1, GPHRB, NUPR1, MYO5A, MTARC2, EYA4,
TIGD2, ACTR3C, ISCA2, RPP25L, FRK, BEX3, SLC33A2, ARMCX3, TSEN34, TMBIM4, SH3BGRL, ACO1, NPDC1, PRPS1, TTLL5, ELK3, H4C15, MEGF9, MDP1, ZNF24, SDHAP1, LAMB1, MLF1, WAPL, COMT,
TTBK2, PSTK, SERPINF1, TSC22D2, ORAI3, TMEM14A, NOL3, HECTD3, CCZ1B, RPUSD1, GINS1, MCAM, MDFIC, CLIC3, CLPTM1L, TIGAR, LSM11, EPB41L4A, TMSB15A, REPIN1, BIN1, GALNT18, VEGFA, ASF1B, CAP2,
KMT5B, SULT1A4, PRKAB2, BZW1, PBK, PTGR3, DHRS2, NNT, CAST, CDK5RAP3, EFS, PLEKHA3, SNX4, RNF144A, MESP1, NOTCH3, C12orf56, SPG21, LOC728613, TRIM6, AMMECR1, PLA2G15, CHD2, S100A9, EPS8,
ESD, LPCAT1, DELE1, POM121C, CCL15-CCL14, PRKAG2-AS1, SSR2, TRIO, DCTN3, CUEDC1, ARL6IP4, RAB24, SHROOM3, PDK1, DPH2, SLC31A2, KLHL21, AFTPH, SHB, CCNE1, IRAK2, TEKT4P2, PNMA8A, BBS12, PRKD2,
AP1S2, TXNDC15, BTNL9, CAMKMT, CEACAM6, KCNQ2, GAN, WDR45, UFM1, IFITM1, PBX2, OLFML3, CCDC170, LHX2, DUSP2, NEU1, CHKA, HNRNPA3, SLC52A2, MSANTD2, BRIP1, RRP9, ANP32E, NBPF1, RIOK3,
LGALS1, PTPRS, SAPCD1, NSUN4, PHF11, C22orf39, BRD2, PDE12, PFDN6, LOC100506098, TRIM33, ARHGAP29, TMEM144, THOC2, PLAAT1, FSTL1, FAM114A1, MTHFS, HUWE1, BRIX1, ANO6, OXSM, PTGR1, CTBP1, ZNF204P,
ETF1, WDR3, ARF6, CHMP1A, GRK6, ILRUN, GPR39, ALKBH3, SUPT20H, JMJD1C, KRT80, TRIM44, LRP4, ORMDL2, POLR3GL, MED27, FAH, TMOD1, MARVELD1, DFFA, UBL3, EXOSC8, RAP2C, SEC14L1, EIF3CL,
ANKRD50, ERP44, ZNF185, ARL5B, TRIP11, POGK, CSTF2T, KRT7, SPHAR, GJB2, TMT1A, IMPA2, ASIC1, ZBTB11, CHEK1, RTF1, KIF20A, GTF3C2, STEAP1, SLC15A2, TBX2, ABCC6, SLC35A2, TMEM50B, FOXRED2,
ZFX, BLCAP, CCDC97, VANGL2, PMS2CL, CHMP4B, TRIM25, TRIB1, IRGQ, HDHD5, KLHL28, RTN2, TMEM245, AKR1C2, PSME2, PTRHD1, ASB9, ITGAE, CDC34, SLC38A9, GDAP2, MZT2A, ZNF57, PIP4P1, ATP6V0D1,
TMEM129, NHEJ1, PLIN1, ANKRD13A, DARS1, FIBP, HSPA2, ADORA2B, PMAIP1, NPTN, SMAD5, TMEM47, USP36, NPY1R, RAP1GAP, PTPRJ, MAK, SH3BP5, LIFR, SEC61A2, LOC642533, LMCD1, BTBD6, PAWR, GLRX2,
RAMP1, RNF114, PHB2, COL4A2, RPS6KC1, NHSL1, CRYBG1, MFSD1, THRB, ATRX, SLC52A3, GATAD2A, PGM2L1, EFR3B, TBC1D5, SYNGR3, CFAP184, RAB36, TMLHE, ACTA2, SPRY2, F12, DNAJC5, CERS6, PSME1,
ATP6V1D, WDR19, MEST, LFNG, HEBP1, TRMT11, DECR1, SYNJ1, ATP6V1C1, TM7SF3, SPINK4, STK40, BCAS2, PIGS, SMARCA1, ULBP2, SDC2, GSTM3, PATZ1, CUL5, TMEM230, MTMR1, BRMS1, SFT2D3, BCCIP,
OCRL, BOP1, TP53I3, DENR, DRAP1, ZFAND3, SYAP1, CD59, PCF11, SUDS3, MGST2, ALG13, STIMATE, TFDP2, INSIG1, PHACTR3, TRMT112, TBC1D2B, TPMT, HCFC1, TCP1, TCF7L2, NEMP1, IGSF5, APBA2,
CPE, CDK12, UQCC5, SELENOI, HMMR, THOC7, ZNF818P, NR4A2, BOLA2, SPON1, GNA14, STARD13, ANXA4, STK32C, MT1X, RHOBTB1, THEM4, SLC20A1, SCOC, ID2, MYDGF, PCSK6, CDON, HNRNPH2, CFAP68,
MEX3B, RTL8A, KIF5C, ALDH6A1, CSNK1G1, ACADL, ISG20, YARS1, HHEX, WWP2, ARHGEF9, RUNDC3B, AVL9, SMAD2, GPRASP2, HEY2, KLHDC10, TNFRSF10D, ANKRD11, RPLP1, PELI1, ZCCHC14, ALYREF, TRAPPC2B, RSRC2,
NET1, TAF4, GZF1, MOK, BDH2, TRMO, SMIM14, STC1, MRPS14, SRPRB, GSTK1, NRDE2, PRR15L, XIAP, PLGRKT, LGALS3BP, GABPB1, WDR55, PSME4, NAXE, SLC35D2, EXTL2, GADD45B, UBE2L3, LHX4,
FANCE, SAR1B, DPY30, DYNLL2, RASSF7, SP100, PSMD5, CTDSP2, SOCS2, NMT2, COX20, PCYOX1, CDH3, C3orf52, AGGF1, PSAT1, ELK4, DPP7, POLR1E, SLC22A4, NPNT, PARP9, ANKRD54, SLC25A23, FIBCD1,
MTHFD1, BDKRB2, FNDC3B, IRF2BPL, LUC7L, SULT2B1, NDUFAF2, ASAH2B, GPT2, PHPT1, PLPP5, LRRK1, TOR1A, ZNF688, PGBD3, C1orf21, KCNQ5, SSX2IP, VRK3, ESS2, CHST15, PCBD1, NFIA, FXN, GCLM,
RWDD3, OAS3, JMJD4, FAM199X, CTPS2, MYO10, COA5, DNAJC9, EPN3, PDE4DIP, GASK1B, PXYLP1, GRIP1, DDA1, GLB1L3, IPO7, CHST10, C2CD2L, OSTM1, PARP4, ABL1, H2AZ2, CNIH4, LRRC8B, TMBIM6,
CDK5RAP2, MGAT2, ATP2A2, SLC44A5, EPC2, CDC7, TIMM8B, KDM2B, NAPEPLD, PLCL1, RBM39, HEATR5B, KHSRP, E2F7, NPC2, ZNF300, VWA8, ZBTB8A, HPS3, RAB32, SYNM, HIP1, AXIN2, XTBD1, TRIM13,
IPO9, EXOC6B, ANXA3, SDHAF1, ABCD3, INTS4, ZNF766, FAM117B, SPR, CPD, ZNF783, MMD, PPT1, CELSR3, ZNF507, MUL1, MOB3B, NOP16, TNRC6A, PDLIM5, DIPK1A, NUP88, EHD1, NEO1, PRLR,
COMMD7, PIH1D1, GATA2, ZDHHC22, G3BP1, KDM7A, THAP2, ISY1, GLMN, DEF8, IDH3G, PPP4R3B, AMD1, AZI2, INTS8, SCFD1, PAQR5, CTBP2, IGFBP7, GGA2, HPRT1, EMILIN2, SBNO1, GBP3, PIGP,
MPHOSPH9, HS6ST2, VLDLR, SF3B3, UBALD2, DCLK1, CETN3, ZIC4, NUMA1, AP3B2, HNRNPC, KCNK6, HOXD10, TANC1, PAQR9, APLN, BTRC, PHC2, DEAF1, SLC6A6, CLK2, DMKN, MAX, PCDH10, PDCD2,
LRRC41, ATP8B1, PLCB1, ACP2, ZFTRAF1, TMEFF1, TUSC1, KAT14, GPATCH2, PMF1, RAB4B, SKP2, UGT8, PRRT1, UBE2K, SAP30L, TMTC3, MED24, KCNG1, EPS8L1, KBTBD4, H1-10, EHD4, CHST7, TAB3,
KLHDC4, PRRC2C, ALG10B, ENHO, ANK3, AFAP1L1, USP11, CD44, RNF128, MAPK1IP1L, SNTA1, MPZL1, PDZD8, ARF5, TSHZ3, DNM3, GAS1, ABTB2, PAG1, NUSAP1, SHQ1, GJC1, LIN54, MCC, DHCR7,
CTSB, SEC61A1, PARD6A, FBXW4, SARS1, BRINP3, CD46, GK5, AKAP12, DSTN, KCNJ8, CTSA, PPP1R16A, ZBED5, TTL, PUSL1, CCDC14, PCNT, DXO, GIT1, RPL37, SMOC1, STARD4, PAQR4, SMYD2,
TAF1, SMARCE1, SCO2, RGS3, MATN3, DNAJB4, PAM, CCDC86, GFPT2, GET4, TMEM54, CTNND1, PGAP4, ISG20L2, TERF2IP, TPTE, PRR3, KLHL27, FUZ, CARD6, SAR1A, CAMLG, SKP1, AJUBA, PTPRG,
NPEPL1, UBE2G1, CREG1, TRAF5, BIVM, ABCF2, TCP11L1, PGAP6, LONRF1, GSAP, PRNP, UNG, RAB26, BOK, CD2AP, GLIPR2, MAP3K13, ARIH2, PABPC3, PARP8, RAN, TUSC2, USP18, LNPEP, RMDN3,
PEX11A, ARHGEF19, LBR, BATF, FREM2, CRACDL, TGOLN2, LYRM7, HIKESHI, FAM220A, YBEY, TTC31, COL5A1, ISL1, CD9, TIMM17A, PABPC4L, CGA, TMSB4XP8, FGGY, DLX6, INTS2, ZDHHC23, COQ5, ELOVL6,
WIPF2, WHR1, GULP1, SDHA, HTR7P1, PRKAA1, SIK3, OR12D3, EZH1, EIF3D, RAB11FIP2, NIPSNAP2, FBXO6, ASCL2, RPL13A, HNRNPA2B1, GABARAPL1, TMEM185A, ENOX2, OSGIN1, LPGAT1, ARIH1, NOL4, ARF4, TMEM168,
SAMTOR, PCK2, ANKRD13C-DT, DEDD, ZNF521, LRATD2, DTX3L, SLC18B1, APH1A, RANBP1, WDR11, WLS, CDK1, NEDD9, GCLC, FAT1, TADA1, POLR1D, GEMIN5, PPP3CB, TENT5A, CD81, ZYX, RABGAP1, GNB1,
BMP6, ADO, LOC730101, PGAP1, LOC729088, MPDZ, MARK1, KIFC2, CMTM4, ANKRD13C, CAMK1, BCL3, RBM17, RAB43, HOOK2, CECR2, RHEB, RNF5, MARCHF3, KITLG, CHPF2, BANF1, TRIM62, MIR22HG, TMEM107,
ZBTB44, RAPGEF5, USP34, MARCHF5, RAP1GDS1, PPP2R5B, RAB11FIP4, DMXL1, TBC1D7, BEND3, FBXO31, SETDB1, KDM1B, IMP4, MARVELD3, EFCAB11, MCTS1, LEPR, ERGIC1, VPS28, PCID2, BROX, CCDC181, EVX1, RFPL3S,
CDKN2D, ATP6V1H, KDM3B, RER1, NLN, ELOA, SPA17, SLC68A1, IFT74, CAV2, MTMR12, CDADC1, LARS1, PEX6, TXNDC5, TTC27, KANK1, VTI1A, TCTN2, PIGA, CDS1, SLC23A2, TMEM100, ICE2, USB1,
FJX1, USP22, GIGYF2, CNOT2, TEP1, DNAJA4, TMEM205, ZFP69B, TFAM, PPP1R35, NEMF, TERF1, LMO2, TMEM248, ACOT7, MON1B, DENND3, SPEF1, KBTBD11, CDC26, QSER1, SNX3, AHCTF1, MCUB, TMEM187,
UQCRC2, QTMAN, TMEM128, SHROOM1, CDC42BPA, ITCH, WWOX, SLC25A14, SLC35E2B, PAFAH1B1, CDK20, C6orf141, UXS1, DOCK1, PDHB, B4GALT3, SNRNP35, NR4A3, WDR91, CCND3, SNRPD3, PDLIM1, B2M, ACOT13, TPBG,
OLMALINC, PIP4K2A, ZNF219, POLD1, RUNX3, SLC12A9, TCTA, S100A10, PPCS, ACVR2B, COL1A1, YKT6, LCP1, EMC3, TUFT1, YY1, TIMCC, TLE1, TMPRSS11D, MACROD1, RBM24, ZSCAN16, NMU, VPS36, NSA2,
AAMP, CRNDE, NOMO3, NQO1, CC2D2A, PARVA, SLX1A, ALDH3B2, ARL6IP6, PDS5A, STS, RGS7, PDZRN3, NDUFS6, MBP, IL17RB, SP3, DDX18, FYTTD1, KBTBD8, PCNA, B3GNT9, COL4A1, MAPK9, DNAJC22,
LY6G5C, CCDC51, ADGRG6, MYO19, COPB1, THUMPD2, MRPL17, ADNP, RAMAC, NELL2, CDR2, LEPROTL1, TMEM138, GSN, PDP1, RAC3, SESTD1, TFEB, KAZALD1, ULK4, RHEBL1, SCAF11, ACOX3, SPTLC2, AGPAT3,
AARS2, RFXANK, PICALM, HNRNPDL, LOC730102, CFD, SMAD3, LRWD1, MED17, BAIAP2-DT, PTCD3, GPC3, RCAN1, SAMD8, CCDC69, TTPAL, ELOC, COX7B, IFI27L2, IL13RA1, CEP85L, HAX1, EOLA1, MED4, SSR1,
HOOK1, NFIC, B3GALT6, FAM3B, PM20D2, DCP1B, SLC31A1, RMND5A, MED10, ZAN, UBE2Q2, NONO, STX6, ZDBF2, PRDX5, TOB2, SVIP, MCM3, STOML2, SLC25A11, ITM2C, MRPL11, TIMM50, GJA1, VPS4B

Set: sin3a_22783022_mcf7_lof_human_gpl570_gds4388
Study: GDS4388
Link: http://www.ncbi.nlm.nih.gov/geo/query/acc.cgi?acc=GDS4388
